# CPC011 A549 6H-nisoldipine-10.0

Organism: Homo sapiens
Source: Enrichr library LINCS L1000 Chem Pert
Set type: genes differentially expressed after treatment with a drug or compound
Resource: https://clue.io/

Up-regulated or higher (107):
- ACD (ACD shelterin complex subunit and telomerase recruitment factor)
- ADCY9 (adenylate cyclase 9)
- ADH5 (alcohol dehydrogenase 5 (class III), chi polypeptide)
- ANK1 (ankyrin 1)
- ANKRD12 (ankyrin repeat domain 12)
- APBA1 (amyloid beta precursor protein binding family A member 1)
- ARHGAP19 (Rho GTPase activating protein 19)
- ARL2BP (ARF like GTPase 2 binding protein)
- ATF1 (activating transcription factor 1)
- ATP5F1D (ATP synthase F1 subunit delta)
- B9D2 (B9 domain containing 2)
- BIRC2 (baculoviral IAP repeat containing 2)
- BNIP3 (BCL2 interacting protein 3)
- CAPG (capping actin protein, gelsolin like)
- CAPN10 (calpain 10)
- CASKIN2 (CASK interacting protein 2)
- CASP6 (caspase 6)
- CBR3 (carbonyl reductase 3)
- CCNE2 (cyclin E2)
- CD40 (CD40 molecule)
- CD81 (CD81 molecule)
- CDC14A (cell division cycle 14A)
- CDC14B (cell division cycle 14B)
- CEP72 (centrosomal protein 72)
- CETN3 (centrin 3)
- CLIP1 (CAP-Gly domain containing linker protein 1)
- CLN3 (CLN3 lysosomal/endosomal transmembrane protein, battenin)
- CNKSR1 (connector enhancer of kinase suppressor of Ras 1)
- COL4A3 (collagen type IV alpha 3 chain)
- CXCL2 (C-X-C motif chemokine ligand 2)
- CYP2E1 (cytochrome P450 family 2 subfamily E member 1)
- CYP2W1 (cytochrome P450 family 2 subfamily W member 1)
- CYP51A1 (cytochrome P450 family 51 subfamily A member 1)
- DCAF11 (DDB1 and CUL4 associated factor 11)
- DKFZP434A062 (uncharacterized LOC26102)
- DLEC1 (DLEC1 cilia and flagella associated protein)
- DMWD (DM1 locus, WD repeat containing)
- DNAJC6 (DnaJ heat shock protein family (Hsp40) member C6)
- DRD1 (dopamine receptor D1)
- DTX2 (deltex E3 ubiquitin ligase 2)
- EDA2R (ectodysplasin A2 receptor)
- ELOVL6 (ELOVL fatty acid elongase 6)
- ENDOU (endonuclease, poly(U) specific)
- EP300 (EP300 lysine acetyltransferase)
- EPOR (erythropoietin receptor)
- ERG (ETS transcription factor ERG)
- EYA2 (EYA transcriptional coactivator and phosphatase 2)
- FAM53B (family with sequence similarity 53 member B)
- GADD45B (growth arrest and DNA damage inducible beta)
- GFAP (glial fibrillary acidic protein)
- GJB3 (gap junction protein beta 3)
- HMOX1 (heme oxygenase 1)
- HSPA1L (heat shock protein family A (Hsp70) member 1 like)
- ID3 (inhibitor of DNA binding 3)
- ID4 (inhibitor of DNA binding 4)
- IDS (iduronate 2-sulfatase)
- IER3IP1 (immediate early response 3 interacting protein 1)
- IFNGR1 (interferon gamma receptor 1)
- IL22RA1 (interleukin 22 receptor subunit alpha 1)
- IMPDH1 (inosine monophosphate dehydrogenase 1)
- IMPG1 (interphotoreceptor matrix proteoglycan 1)
- ITGA4 (integrin subunit alpha 4)
- ITGA8 (integrin subunit alpha 8)
- ITGB5 (integrin subunit beta 5)
- ITPR1 (inositol 1,4,5-trisphosphate receptor type 1)
- KDM3A (lysine demethylase 3A)
- KIF22 (kinesin family member 22)
- KLHL9 (kelch like family member 9)
- KRT8P12 (keratin 8 pseudogene 12)
- MFSD1 (major facilitator superfamily domain containing 1)
- NAV2 (neuron navigator 2)
- NOL3 (nucleolar protein 3)
- NOX4 (NADPH oxidase 4)
- NPAS2 (neuronal PAS domain protein 2)
- NR4A3 (nuclear receptor subfamily 4 group A member 3)
- OGDH (oxoglutarate dehydrogenase)
- OR10J1 (olfactory receptor family 10 subfamily J member 1)
- PAX8 (paired box 8)
- PCLAF (PCNA clamp associated factor)
- PDGFRL (platelet derived growth factor receptor like)
- PKLR (pyruvate kinase L/R)
- PPFIBP2 (PPFIB scaffold protein 2)
- PPIA (peptidylprolyl isomerase A)
- PRNP (prion protein (Kanno blood group))
- PTBP2 (polypyrimidine tract binding protein 2)
- PTGDR (prostaglandin D2 receptor)
- RASGRF1 (Ras protein specific guanine nucleotide releasing factor 1)
- RPAIN (RPA interacting protein)
- RREB1 (ras responsive element binding protein 1)
- SLC27A3 (solute carrier family 27 member 3)
- SLC35A3 (solute carrier family 35 member A3)
- SMC3 (structural maintenance of chromosomes 3)
- SNHG32 (small nucleolar RNA host gene 32)
- SUB1 (SUB1 regulator of transcription)
- TCF12 (transcription factor 12)
- TCFL5 (transcription factor like 5)
- TCTN1 (tectonic family member 1)
- TERF2IP (TERF2 interacting protein)
- TNFRSF25 (TNF receptor superfamily member 25)
- TOX (thymocyte selection associated high mobility group box)
- XIST (X inactive specific transcript)
- YIPF1 (Yip1 domain family member 1)
- ZSCAN18 (zinc finger and SCAN domain containing 18)
- ZSCAN2 (zinc finger and SCAN domain containing 2)
- ZSCAN5A (zinc finger and SCAN domain containing 5A)
- ZSWIM1 (zinc finger SWIM-type containing 1)
- ZWILCH (zwilch kinetochore protein)

Down-regulated or lower (45):
- AK2 (adenylate kinase 2)
- ARSL (arylsulfatase L)
- BABAM2 (BRISC and BRCA1 A complex member 2)
- BCAT1 (branched chain amino acid transaminase 1)
- BCL6 (BCL6 transcription repressor)
- BEND5 (BEN domain containing 5)
- BLNK (B cell linker)
- BLOC1S1 (biogenesis of lysosomal organelles complex 1 subunit 1)
- C2orf72 (chromosome 2 open reading frame 72)
- CGREF1 (cell growth regulator with EF-hand domain 1)
- CHD3 (chromodomain helicase DNA binding protein 3)
- CHL1 (cell adhesion molecule L1 like)
- CHPF2 (chondroitin polymerizing factor 2)
- CHRD (chordin)
- CLN5 (CLN5 lysosomal BMP synthase)
- CLOCK (clock circadian regulator)
- CTNNA1 (catenin alpha 1)
- CYP2A7 (cytochrome P450 family 2 subfamily A member 7)
- DDR1 (discoidin domain receptor tyrosine kinase 1)
- DENR (density regulated re-initiation and release factor)
- DEPDC5 (DEP domain containing 5, GATOR1 subcomplex subunit)
- DZIP1 (DAZ interacting zinc finger protein 1)
- EFCAB11 (EF-hand calcium binding domain 11)
- EIF1AX (eukaryotic translation initiation factor 1A X-linked)
- EPAS1 (endothelial PAS domain protein 1)
- GABRR2 (gamma-aminobutyric acid type A receptor subunit rho2)
- GCAT (glycine C-acetyltransferase)
- GPATCH8 (G-patch domain containing 8)
- GTF2E2 (general transcription factor IIE subunit 2)
- GYG2 (glycogenin 2)
- HESX1 (HESX homeobox 1)
- IGHM (immunoglobulin heavy constant mu)
- LPAL2 (lipoprotein(a) like 2 (pseudogene))
- LSM14A (LSM14A mRNA processing body assembly factor)
- MAPRE3 (microtubule associated protein RP/EB family member 3)
- NET1 (neuroepithelial cell transforming 1)
- NIPSNAP1 (nipsnap homolog 1)
- NXT1 (nuclear transport factor 2 like export factor 1)
- PRKAR1A (protein kinase cAMP-dependent type I regulatory subunit alpha)
- PRKAR1B (protein kinase cAMP-dependent type I regulatory subunit beta)
- PSMA7 (proteasome 20S subunit alpha 7)
- PTPRF (protein tyrosine phosphatase receptor type F)
- STK25 (serine/threonine kinase 25)
- ULK2 (unc-51 like autophagy activating kinase 2)
- ZNF287 (zinc finger protein 287)
